# Dabrafenib_HS-578T

Organism: Homo sapiens
Source: Harmonizome dataset Tahoe Therapeutics Tahoe 100M Perturbation Atlas
Set type: drug perturbation
Association: gene-drug perturbation associations by differential expression of gene following drug perturbation
Measurement: gene expression by RNA-seq

Dabrafenib perturbation in HS-578T cell line (Tahoe Therapeutics)

Increased expression (100):
FN1, IGFBP3, COL6A3, VIM, HSPA5, MYH9, LOXL2, CXCL8, CALR, CDH13, EXT1, HSP90B1, PABPC1, STC1, PPP1R15A, HSP90AB1, SPOCK1, PLEC, EEF2, ENO1, MYO10, CANX, LAMC1, FLNA, RPL19,
APP, ITGB1, GOLGB1, HIVEP2, ASPH, CD44, ZSWIM6, SEC61A1, CTSB, NALF1, CLMP, MACF1, HYOU1, ZBTB38, SPTBN1, JARID2, ITGA2, FBN1, RPL7, SOD2, ECE1, MAP4K4, POSTN, NFE2L1, EEF1G,
HSPA8, HDLBP, FAM107B, ST3GAL1, GFPT2, HNRNPA1, EIF1, LDHA, COL6A2, NPM1, TIMP1, IQGAP1, SLC39A14, ERRFI1, INHBA, TMSB4X, HIPK2, FAT1, PALM2AKAP2, TNFRSF10B, MCL1, COL3A1, YWHAE, PDIA4, APLP2,
CTNNA1, GNB1, YWHAZ, NKAIN3, HSP90AA1, MICAL2, DYNC1H1, SQSTM1, JUN, GLIS3, RABGEF1, DCBLD2, CALU, P4HB, LRRC59, NEDD4L, FMNL2, EIF4G1, HLA-E, SDC2, SEC31A, SP100, MSN, ARIH1, BHLHE40

Decreased expression (100):
- COL1A1 (collagen type I alpha 1 chain)
- GAPDH (glyceraldehyde-3-phosphate dehydrogenase)
- SPARC (secreted protein acidic and cysteine rich)
- TIMP3 (TIMP metallopeptidase inhibitor 3)
- COL1A2 (collagen type I alpha 2 chain)
- FTL (ferritin light chain)
- PSD3 (pleckstrin and Sec7 domain containing 3)
- GBE1 (1,4-alpha-glucan branching enzyme 1)
- LOX (lysyl oxidase)
- MT2A (metallothionein 2A)
- RPS6 (ribosomal protein S6)
- PTMA (prothymosin alpha)
- WSB1 (WD repeat and SOCS box containing 1)
- TMSB10 (thymosin beta 10)
- PFN1 (profilin 1)
- IER3 (immediate early response 3)
- MT1X (metallothionein 1X)
- KLF7 (KLF transcription factor 7)
- NDRG1 (N-myc downstream regulated 1)
- RPL35A (ribosomal protein L35a)
- CYB5R3 (cytochrome b5 reductase 3)
- ZNF292 (zinc finger protein 292)
- TFPI (tissue factor pathway inhibitor)
- PRELID2 (PRELI domain containing 2)
- S100A9 (S100 calcium binding protein A9)
- KMT2E (lysine methyltransferase 2E (inactive))
- DPYSL3 (dihydropyrimidinase like 3)
- ZBTB20 (zinc finger and BTB domain containing 20)
- CALD1 (caldesmon 1)
- ATP13A3 (ATPase 13A3)
- PALLD (palladin, cytoskeletal associated protein)
- UBR5 (ubiquitin protein ligase E3 component n-recognin 5)
- TAPBP (TAP binding protein)
- ANKRD12 (ankyrin repeat domain 12)
- PRR16 (proline rich 16)
- RTN4 (reticulon 4)
- DPYD (dihydropyrimidine dehydrogenase)
- PDE10A (phosphodiesterase 10A)
- OSMR (oncostatin M receptor)
- NPEPPS (aminopeptidase puromycin sensitive)
- UQCRB (ubiquinol-cytochrome c reductase binding protein)
- TOP2A (DNA topoisomerase II alpha)
- MAML2 (mastermind like transcriptional coactivator 2)
- RBMS3 (RNA binding motif single stranded interacting protein 3)
- HAS2 (hyaluronan synthase 2)
- HLA-B (major histocompatibility complex, class I, B)
- RNF220 (ring finger protein 220)
- TFG (trafficking from ER to golgi regulator)
- FBXO32 (F-box protein 32)
- RBPJ (recombination signal binding protein for immunoglobulin kappa J region)
- EHD2 (EH domain containing 2)
- RPS21 (ribosomal protein S21)
- HP1BP3 (heterochromatin protein 1 binding protein 3)
- PARP8 (poly(ADP-ribose) polymerase family member 8)
- RPLP2 (ribosomal protein lateral stalk subunit P2)
- TPM1 (tropomyosin 1)
- PNISR (PNN interacting serine and arginine rich protein)
- NREP (neuronal regeneration related protein)
- QKI (QKI, KH domain containing RNA binding)
- PHF21A (PHD finger protein 21A)
- SQLE (squalene epoxidase)
- RPS13 (ribosomal protein S13)
- GNAS (GNAS complex locus)
- UBE2E2 (ubiquitin conjugating enzyme E2 E2)
- POTEF (POTE ankyrin domain family member F)
- CHCHD2 (coiled-coil-helix-coiled-coil-helix domain containing 2)
- HMGCS1 (3-hydroxy-3-methylglutaryl-CoA synthase 1)
- MARCKS (myristoylated alanine rich protein kinase C substrate)
- MAP3K2 (mitogen-activated protein kinase kinase kinase 2)
- STK38L (serine/threonine kinase 38 like)
- INSIG2 (insulin induced gene 2)
- WTAP (WT1 associated protein)
- TMEM165 (transmembrane protein 165)
- RBM39 (RNA binding motif protein 39)
- SBF2 (SET binding factor 2)
- NKTR (natural killer cell triggering receptor)
- FCHSD2 (FCH and double SH3 domains 2)
- WDPCP (WD repeat containing planar cell polarity effector)
- ANKRD28 (ankyrin repeat domain 28)
- RIC1 (RIC1 partner of RAB6A GEF complex)
- AP3B1 (adaptor related protein complex 3 subunit beta 1)
- CD109 (CD109 molecule)
- CCDC80 (coiled-coil domain containing 80)
- VEGFC (vascular endothelial growth factor C)
- CAPZA1 (capping actin protein of muscle Z-line subunit alpha 1)
- SERPINE1 (serpin family E member 1)
- MX2 (MX dynamin like GTPase 2)
- PPIB (peptidylprolyl isomerase B)
- ELL2 (elongation factor for RNA polymerase II 2)
- WDR45B (WD repeat domain 45B)
- CADM1 (cell adhesion molecule 1)
- RNF145 (ring finger protein 145)
- MBD5 (methyl-CpG binding domain protein 5)
- RAB6A (RAB6A, member RAS oncogene family)
- DLG1 (discs large MAGUK scaffold protein 1)
- SLC25A37 (solute carrier family 25 member 37)
- USP3 (ubiquitin specific peptidase 3)
- THOC2 (THO complex subunit 2)
- LY6E (lymphocyte antigen 6 family member E)
- COL8A1 (collagen type VIII alpha 1 chain)
